ascorbic acid 54670067 human GSE11919 sample 3190
Homo sapiens, Enrichr library Drug Perturbations from GEO

Study: GSE11919
Set type: genes differentially expressed after treatment with a drug or compound
Resource: http://www.ncbi.nlm.nih.gov/geo/

Up-regulated or higher (313):
AARS1, ACKR4, ACTB, ACVR2A, ADAMTS2, AEBP1, AKR1C3, ALDH9A1, ANLN, ANP32E, APOBEC3B, ARL6IP1, ARL6IP5, ARMCX1, ARMCX6, ATP1B3, ATP5F1E, ATP5MC1, ATP5MK, AURKA, B2M, BASP1, BEX3, BIRC5, BTBD6,
BUB1B, BZW1, BZW2, C12orf57, C1orf198, C1R, C1S, CALM2, CAPG, CAVIN3, CCDC80, CCL2, CCN2, CCNA2, CCNB1, CCT5, CD63, CD99, CDC20, CDC25B, CDCA3, CDK1, CDK4, CDKN2C, CDKN3,
CEMIP, CENPF, CENPK, CENPW, CEP55, CFL1, CH25H, CHCHD2, CHN1, CKAP4, CKS1B, CKS2, CLIC1, COA6, COL11A1, COL1A1, COL1A2, COL3A1, COL5A2, COL6A3, COLEC12, COMMD1, COX7A1, CRABP2, CSRP2,
CTHRC1, CTSK, CTSL, CUTA, CYB5R3, CZIB, DBI, DCAF6, DCN, DDX39A, DEK, DLGAP5, DNM3OS, DNMT1, DPT, DUT, EMP3, ENPP2, FBN2, FBXL5, FKBP11, FKBP9, FRMD6, GAS1, GGCT,
GGH, GJA1, GLIS2, GLT8D2, GNG11, GPNMB, GPX7, GPX8, GSTO1, GSTP1, GTF3A, GTF3C6, H2AZ1, H3-3B, H3P6, H4C3, HAPLN1, HEXB, HJURP, HMGB1, HMGB2, HMGN2, HNRNPA1P10, HSBP1, HSPB3,
IER2, IFI16, IFITM2, IFITM3, IFNGR2, IL1R1, IL6, INSIG1, ITGAV, KDELR3, KIF20A, KLF10, KPNA2, LAMB1, LDHB, LMNA, LOC100505937, LOX, LOXL1, LRP11, LRRC15, LSM7, LTBP1, LUM, MAD2L1,
MAGED1, MCUB, MDH1, MELK, METRNL, MFAP2, MFAP4, MGST3, MOXD1, MRPL15, MRPL3, MRPL33, MRPS21, MRPS24, MSMO1, MT-ATP6, MT-CO2, MT-CO3, MT-ND2, MT-ND3, MT-ND4, MT2A, MTHFD1, MVP, MXRA5,
NAA38, NDC80, NDUFA12, NDUFA3, NDUFAF2, NDUFB3, NDUFS6, NID2, NME1, NME1-NME2, NNMT, NOP10, NPC2, NREP, NUSAP1, OAT, OLFML2B, OLFML3, OST4, OSTC, P3H1, PARK7, PBK, PCLAF, PCNA,
PCOLCE, PDGFD, PDIA5, PDZD11, PGRMC1, PHACTR3, PIMREG, PKIG, PLP2, PMP22, POLR2L, POSTN, PPA1, PPIA, PPIB, PPIC, PPT1, PRC1, PRRX1, PRSS23, PRXL2C, PSMA4, PSMB3, PSMB5, PSMB6,
PSMC5, PSME2, PSMG2, PTS, PTTG1, PTX3, RACGAP1, RAN, RBBP7, RBX1, RCAN2, RGMB, RHOBTB1, RPA3, RPL12, RPL22L1, RPL36A, RPL36AL, RPS7, RRM1, RRM2, RTL8C, RTRAF, S100A10, S100A4,
S100A6, SACK1D, SCP2, SDCBP, SEC13, SERPINB7, SERPINF1, SHCBP1, SKA2, SLC25A3, SLC25A5, SMC4, SNRPD2, SNRPF, SNRPG, SNX7, SPON2, SRPX, SSR2, STEAP1, STMN1, SULF2, TAGLN2, TCEAL9, THBS2,
THY1, TK1, TMEM119, TMPO, TMSB4X, TNC, TOMM5, TOP2A, TP53I3, TPX2, TRAPPC1, TRMT112, TRMT5, TSPAN13, TUBA1A, TUBA1B, TUBA1C, TUBA3C, TUBB, TUBB3, TUBB4B, TUBB6, TXNDC5, TXNIP, TYMS,
UAP1, UBB, UBE2C, UBE2S, UBE2T, UHRF1, VIPR2, WNT2, YIF1A, ZFP36, ZFP36L2, ZWILCH, ZWINT

Down-regulated or lower (287):
COL4A2, CERS2, EIF3D, LASP1, ID2B, TENM2, UQCRH, RPL13A, NME7, GOLGA8H, COL4A1, RPL11, C11orf96, SRXN1, SNHG16, HSPA1A, GAPDH, VEGFA, FHL2, FGF2, YPEL5, PRNP, WSB1, VCAN, EN1,
CCNG1, RAB13, RPL18, RPS5, CCNI, NUPR1, EEF1A1, APLP2, CREG1, PABPC4, PPP1R12A, EMX2OS, MIF, MAP1LC3B, EIF5, IGFBP3, HSPA5, BTG1, PLOD2, BNIP3, MMP3, LOC100288985, IRS2, PFKFB3, LMOD1,
EIF1, STC2, SFRP1, P4HA2, THBS1, MTCH1, CNN1, RABGAP1, SCG5, RFTN1, SLC7A11, ADRA2A, SLC16A3, LINC00968, PNRC1, TPM2, SLC38A2, SNHG32, PRPS1, LOC100507328, IL7R, SLC2A1, ARRDC3, TMED2, NQO1,
PXDN, HSPA8, ASS1, MAP2K1, PSG5, MEIS2, PFDN5, EIF4B, EPB41L4A-AS1, C6orf62, UBC, RPL14, NDRG1, SNAI2, PGAM1, HOXC6, RPS14P3, LDHA, ID3, TIMP3, KRTAP1-5, PLPP3, GOLGA8A, EFHD1, TGFBI,
PCDH18, CRIM1, FLNA, PLS3, IGFBP6, ENO1, FOXD1, EFEMP2, LBH, AK4, RPL22, DUSP1, INHBB, EMX2, GHITM, NTN4, ZFAS1, RPL13AP6, POLD4, ALDOA, PSAP, PABPC1, TNS1, SULF1, DSP,
PLPP1, RPS16, PEA15, RAB31, AK3, NPTN, HLA-A, RPLP0P6, BNIP3L, TOMM7, SEC61G, CSRP1, EIF3H, ELL2, LUZP6, RND3, PRRX2, STX12, LOXL2, HSPB7, MIR210HG, RPS26, RPL15, STAT1, ARLN,
TAGLN, RPS25, RPL18AP3, GABARAPL3, DPYSL2, ADAMTS1, WDR45B, ACTA2, IARS1, ACTC1, PALM2AKAP2, SMAD9, SGK1, SPOCK1, YWHAG, MRC2, NBL1, SLC25A6, NAP1L1, SYNPO2, PTTG1IP, RPS19, ACTG2, RPL6, OAZ1,
FHL1, RPS18, RPLP0, NACA4P, PPP1R3C, DHRS3, RAB11FIP2, PSG9, EIF3L, WARS1, ATP1B1, SERINC1, RPSA, GAS5, TRIM16, CUL4B, DKK1, PFKL, PKM, GPI, GYS1, ID1, FLNC, RPS12, YAP1,
DDIT4, RPL4, FBN1, MXRA7, AMIGO2, RAD23B, OXTR, EEF2, HSPB1, BTF3, RAB6A, MT-CO1, FAM219A, FTL, PGM1, PSAT1, MALAT1, MFGE8, MYADM, MYL9, AMOTL2, RPL23, TCEA1, AP2M1, CDH2,
GAS6, PSG3, CD151, TMEM50A, MXI1, SDC4, CSDE1, MYLK, SMIM3, DENND5A, EIF3E, FERMT2, TPI1, HSPA2, SERPINE1, TMEM47, ALDH2, VDAC2, TSPAN18, TFRC, ID2, GOLGA8B, CRYAB, HSPG2, NFE2L1,
RRAS, PABPC3, PLOD1, FTH1P5, DYNLT1, ITGBL1, TNFRSF10D, KIF5B, BAMBI, GBE1, MN1, RTN3, SERPINE2, FAM162A, ALKBH5, ACTN4, FTH1, RRAS2, RPS11, OSMR, P4HA1, PDK1, FAT1, TALDO1, PFKP,
ID4, GABARAPL1, TPM1, ST13, NOTCH3, TXNRD1, SNHG8, NEK7, KIAA1191, CDKN1A, PSG6, PGK1
